Organism: Homo sapiens
Source: Harmonizome dataset LINCS L1000 CMAP Chemical Perturbation Consensus Signatures
Set type: small molecule perturbation
Association: gene-small molecule associations by differential expression of gene following small molecule perturbation
Measurement: gene expression by L1000 assay

Increased expression (232):
ELAVL1, FEZ1, SERBP1, LMTK2, HLA-DOA, YES1, TRAPPC10, CAV1, GTF2I, ANKFY1, RPS24, CSDE1, GTF3C4, NOLC1, UGP2, ISG20L2, ZC3H13, SERPINB10, DHX38, KCTD20, SOSTDC1, GNAI3, RCC1, IGFBP3, DHX9,
POLR1C, YWHAQ, IQGAP1, UBR5, ZIM2, YIF1B, KMT5A, EXOC2, UBE2G2, CAPRIN1, B3GNT2, HDGFL3, RPS2, EYA3, FOLR1, ACTR2, SAMD4B, GSTA1, GART, HIF3A, RASSF2, BUB1B, RPL7A, STAT3, CYP4F12,
GPR132, EHBP1, PEG3, DCBLD2, ADAM15, LRRC36, VIPR1, UBXN7, FAM107A, GPC1, AKAP11, PML, KPNA4, CAV2, RPL23A, SF3B4, SMARCA5, RPL41, METTL13, FCN3, RPS15, CAND1, TCERG1, WWTR1, NFYA,
DCAF6, PCDHGC3, IGSF3, ADAM20, CLCN2, DBT, TRPM6, YY1, ATP2B4, ID4, SRSF1, MOB1A, UTP3, CDC50A, MATR3, BAZ1A, RASA3, WWC2, SERPINE1, ZNF814, VSNL1, MIEF1, MAN1A2, INE1, PCDHGA3,
PARVA, MAPK14, KCNN3, SEC24B, PCBP1, SON, TNFAIP1, UBAP2L, FRMD8, HIPK1, TDP1, GNG5, PTPN14, SLC25A24, ALDH18A1, DIRAS3, PPP1CB, GABBR2, TWSG1, KIDINS220, CTNNA1, CASP7, RPL3, CAPN7, KREMEN2,
CCDC68, PRTN3, PGRMC1, CFL1, RFX1, CEBPD, APLP1, HIP1, RAB11FIP3, PARP4, FBXW11, C2orf68, ATRN, TNXB, TRIM22, CYP4B1, WASF2, MAD2L1BP, PJA2, LPCAT3, YBX3, SAA4, RAB3D, RPL21, RNF14,
GAL3ST4, EIF4H, SLPI, BICRA, DCAF10, RPS23, MSL1, DNASE2, STEAP3, GBP1, ASPH, ENOSF1, EHMT1, ATP1A1, ACLY, SHANK1, GJA1, MACIR, IPO8, ARL4C, FKRP, TESMIN, TPX2, NEUROD6, PCSK6,
ATP5PF, TFDP1, REM1, ANXA6, TPM4, TP73, GFI1, GTPBP4, CHST3, WDR3, NUP153, ANKS1A, SHC1, RPL39, N4BP3, EDN1, PCDHB6, FGF5, TBKBP1, OPRL1, OSBPL11, AGER, RNF138, CDH11, FOXL2,
PTP4A1, FUBP1, CDYL, PCYOX1, PEX6, SELENOP, SUCLG2, KRT83, LMAN1, RTF1, CRYAA, NUDT21, DDX19A, POM121, TNNI3, BACE1, EPS8L2, GASK1B, ZNF778, PDCD11, CSNK1G1, UGT2B17, BUB1, MAVS, AGT,
DYRK1B, DDX46, LAPTM5, ABCF2, CLCA4, HBZ, DST

Decreased expression (251):
ANKRD49 SULT1C2 CENPM HEXB NIBAN1 PLEKHA5 MTHFD2 PPIE TRIM8 UPP1 STAMBP COMMD9 SIGLEC15 ZFAND6 SGPL1 COQ7 ICAM2 POPDC2 PMFBP1 HSPBAP1 TULP3 RELB ING4 MCM5 TARBP2
MICU1 KRABD4 NDUFA9 DVL2 PARP12 ARG2 GSS VEZT DNAJB14 LGALS8 FGF13 SIM1 CC2D2B GCAT GALNT6 DDIT4 TTBK2 PGAP4 STAG3L4 CLCN4 GBA1LP FAIM2 ALG13 CCDC59 SCLY
PAGE4 YIPF1 HSPA6 SCN3A GRK3 MRPL52 XBP1 AGA REX1BD NANS OGFOD3 CDK5RAP1 ECI1 H2BC14 PRKAA2 CPA2 MAGEB2 IL37 CNPPD1 ABHD2 RPL13P5 LARP6 RTF2 PDIA2 GRAMD4
UPK3A GPATCH2 PYROXD1 CAMKK2 R3HCC1 SLC25A16 ZNF785 TMEM51 MAGOHB CLCN5 SIL1 RABEP2 PHGDH GDF15 USP3 ZNF410 HSPA1A MRPL40 COMMD4 IFT46 FBXL14 VPS37C MANF ZIC4 TOMM34
ISL1 MBNL2 CLEC4A DNAJB1 METTL22 PPEF1 FBXW12 NR2C1 HAX1 LINC00588 TAS2R9 TAF1D ASB8 DRICH1 TMEM208 CEP112 EXO5 PLA2G6 COX11 XPA SLC5A4 TMEM62 SLC35B1 ZCCHC4 YARS1
PLEKHF1 NFYC CYSLTR1 PSMA4 RGS2 STEEP1 SSPN BABAM1 RNF187 NSL1 RERGL ALG12 COL8A2 CHML CTNS RRAGB BEST1 SMIM14 APOLD1 TSC22D3 KCNAB1 ANKRD40 CCDC88A SPINK1 HHIPL2
CPEB3 RELN PRIM1 XPOT FDFT1 CHN2 RHOQ MCM6 CSTF1 FCF1 MRE11 UBXN1 PTPN1 ACVR1 IFRD1 DGKB LINC00339 SLC68A1 CNOT2 VPS11 CEMIP CSRNP2 TBL1X LGALS2 NFKBIA
CGA MYG1 TBC1D12 SUSD5 ANKMY2 PSMD4 PARN POM121L2 KIF1A ASAH1 GRM5 KRAS FAM50A CLGN MRPS18C ASPSCR1 TMUB2 PSPH FKBP4 STRADA ESRRG FHIT AMACR PPM1H RHBDD3
DIO2 ETNK1 ATOX1 DRC8 MED8 LPAR1 BTBD7 THAP7 LDLRAD4 BTG2-DT SLC38A7 STAU1 ORC4 SPON2 FBXL15 UAP1L1 KLHL24 EOLA2 MGMT HTR2C H2BC3 C1orf174 SLC38A6 ADAP2 ANKRD36
APTX LRRC20 MCUR1 FANCG PRKCZ ZNF593 ABHD10 CTNNBL1 MAP4K3 WDR45 THAP10 MDM4 HNRNPA1 GATB UGT8 CTSH TIMM17B SLC45A2 SYF2 CDKN2A DHX40 QTGAL CCPG1 WDR25 FAM204A
GP2

Gene set: gramine
